Gene list: Atr Melenama Modulating Microenvironment GSE94263 1
Species: Mus musculus
Database: Enrichr library RNAseq Automatic GEO Signatures Mouse
Study: GSE94263
Set type: genes differentially expressed between conditions of a GEO RNA-seq study

Up-regulated or higher (250):
1600014C10Rik, 2810021J22Rik, 4930432E11Rik, 4932414N04Rik, A530084C06RIK, A930033H14Rik, Abca3, Abca4, Abcc6, Adamdec1, Adarb1, Adat2, Adgrb1, Akap5, Amd2, Anxa3, Ap1s3, Apol7a, Arrdc2, Arxes1, Atp1a4, Atp6v0c-ps2, BC002163, Bcl6, Bglap3,
Bicdl1, Btnl9, Cage1, Cbs, Ccdc28a, Ccdc62, Ccdc63, Cdk5rap1, Ceacam3, Cfap61, Cfap70, Cfap74, Chd7, Chst13, Cimip2b, Clec2l, Cntnap2, Col6a5, Dhtkd1, Duox1, Duoxa1, Dynlt1b, Eif3j2, Etv2, Exd1,
Fam107a, Fam227b, Faxdc2, Fbxl12, Fbxl2, Fgfbp3, Folh1, Frrs1l, Gchfr, Gdf6, Gdpd3, Gigyf1, Gja4, Gjd3, Glmn, Gm10113, Gm10167, Gm10182, Gm10340, Gm10406, Gm10644, Gm10709, Gm11400, Gm11868, Gm11942,
Gm12663, Gm13577, Gm13841, Gm14001, Gm14542, Gm15459, GM17555, Gm2011, Gm20521, Gm28438, Gm28661, Gm2974, Gm3164, Gm3194, Gm3373, Gm3558, Gm3739, Gm37601, Gm42878, Gm43235, Gm4962, Gm5627, Gm5796, Gm5874, Gm5898,
Gm6123, Gm6166, Gm6644, Gm6736, Gm6863, Gm6969, Gm8116, Gm8210, Gm8281, Gm8420, Gm8730, Gm8797, Gm8815, Gm9625, Gm9923, Grid1, Grk1, Gspt2, Gsta4, H2-T10, Hal, Hdac1-ps, Hemk1, Hmga1b, Hmgn2-ps,
Ide, Ifi202b, Il22ra2, Itln1, Kank3, Kcnip1, Kcnj14, Kif28, Klk5, Klk8, Krabd3, Krt24, Lgals4, Lgi3, Lyplal1, Mest, Mfap1a, Mgam, Mmaa, Mmp10, Mnmip1, Mpp4, Mrgprb8, Mrpl48-ps, Msln,
Mst1, Mucl1, Nlrp1a, Nmrk1, Nt5e, Nudt16, Nxnl1, Oas1c, Ocel1, Opn1mw, Papln, Patl2, Pax6, Pcsk4, Pde4c, Pebp4, Phf20, Pisd, Pisd-ps1, Pkhd1l1, Pla2g4f, Pld1, Pld6, Plscr1l1, Plscr4,
Ppihl, Prdm8, Prdm9, Prrg1, Prune2, Psg23, Ptgdr, Qrich2, Rbm28, Rd3, Rec114, Rhox10, Ripor3, Rnps1-ps, RP23-179K7.3, RP23-316L10.2, RP23-74O12.7, RP24-243J4.5, Rpap1, Rpl13a-ps1, Rpl15-ps2, Rpl15-ps6, Rpl19-ps1, Rpl30-ps9, Rplp1rt,
Rps12-ps4, Rps13-ps1, Rps15a-ps8, Rpsa-ps1, Rspo2, Rtraf-ps, Rundc3b, Sectm1b, Sema3f, Serpina3d-ps, Sfi1, Shd, Skint8, Slc28a2b, Slc31a2, Slc35d2, Slc49a3, Slc5a7, Smim40-ps, Spag11b, Sphkap, Syt1, Tekt2, Tent2-ps1, Tgfbr3l,
Tma7-ps, Tmc4, Tmem181a, Tmem181b-ps, Tmt1a2, Tpsab1, Trim11, Trim34b, Trim6, Ubb-ps, Unc13a, Ushbp1, Vcp-rs, Veph1, Vmn1r4, Vnn1, Wdfy1, Xlr3c, Zcchc4, Zfp1006, Zfp69, Zfp791, Zfp932, Zfp991, Zfp992

Down-regulated or lower (250):
2210418O10Rik, 3000002C10Rik, Adgb, AI413582, Ajap1, Akr1b10, Alpi, Alppl2, Amn, Angpt4, Anks1b, Apod, Arsi, Bcan, Bcl3, Bhlha15, Bkgd, Brinp2, Btbd19, Btg2, C1ra, Cacna1g, Cbr1b, Ccl19-ps5, Ccl2,
Ccl7, Ccn1, Ccnd1, Cd164l2, Cd4, Cdc42ep3, Cep85, Chac1, Chd9, Cntn1, Col25a1, Col28a1, Col6a6, Col9a2, Coro2b, Cp, Cplane2, Cpq, Cps1, CR974586.5, Cxcl1, Cxcl10, Cxcl9, Cxcr1, Cygb,
Cyp7b1, Dhh, Dppa5a, Dusp1, Dusp6, Ecel1, Edil3, Egflam, Egr1, Eif3j1, Elovl5, En1, Eomes, Erdr1x, Fam163b, Fam43a, Fos, Fosb, Foxd2, Fxyd7, Gbp3, Gbp4, Gbp6, Gcsam, Rgs16,
Gdf15, Glb1, Glt1d1, Gm14288, Gm14295, Gm14296, Gm14305, Gm14308, Gm14399, Gm14410, Gm14419, Gm14434, Gm14443, Gm2026, Gm21451, Gm2237, GM26602, Gm28455, Gm3468, Gm3636, Gm4631, Gm4724, Gm4791, Gm6684, Gm6710,
Gm9522, Gpm6b, Gpr15lg, Gria4, Gvin-ps4, Gvin1, Gvin3, Gxylt2, H2bc24, Hdac1, Hic1, Hmga1, Hmgn2, Hsd11b2, Hyi, Icam1, Ier2, Ier3, Ighg1, Ighg2b, Igkv6-17, Iigp1, Il1b, Il6, Insc,
Insig1, Irgm1, Irgm2, Jun, Junb, Jund, Kdm8, Kera, Kirrel3, Klra3, Lbhd2, Lrch4, Ly6c1, Lyrm7, Fez1, Mchr1, Mex3b, Mfap1b, Mfap2, Mkx, Mlh1, Mmp3, Mmp8, Mras, mt-Nd3,
Mup10, Mup11, Mup13, Mup14, Mup16, Mup18, Mup2, Mup15, Mup7, Myo7a, Ncald, Nes, Nme6, Nppb, Nr4a1, Nxpe2, Olfml2a, Olfml3, Parp3, Phlda1, Plp1, Pnp, Pop4, Ppm1m, Ppp1r15a,
Ppp2r2b, Prl8a1, Psg16, Ptn, Pttg1, Pxdc1, Pxylp1, Rab3b, Rgs1, Rnaset2b, Zfp36, RP24-77E13.10, RP24-77E13.4, Rpl15-ps3, Rpl29, Rps13, Rsph3a, Rtn4rl2, Sc5d, Scamp5, Scart1, Scd2, Sema3b, Serpina3n, Serpinh1,
Shisa8, Sidt1, Siglece, Skint3, Skint4, Skint7, Skint9, Mup1, Slx1b, Socs3, Sox10, Sox2, Sox8, Spry4, Srpx, Sv2c, Svep1, Synpr, Tagap1, Tbx2, Tgm5, Tgtp1, Tgtp2, Tma7, Tmem178,
Tmem222, Tmprss2, Tnfaip6, Tpd52l1, Tpsg1, Trib2, Trim12a, Trim30d, Trim34a, Trim5, Trnp1, Vnn3, Vsig1, Wfdc3, Xcl1, Zc3h12a, Zfp36l1, Zfp429, Zfp738, Zfp949, Zfp965, Zfp966, Zfp968, Zfp968-ps, Zfp973
